Set: BRD-K07691486_-666_HEPG2_6.0_h_10.0_um
Species: Homo sapiens
Database: Harmonizome dataset LINCS L1000 CMAP Signatures of Differentially Expressed Genes for Small Molecules
Set type: small molecule perturbation
Association: gene-small molecule associations by differential expression of gene following small molecule perturbation
Measurement: gene expression by L1000 assay

Increased expression (62):
1060P11.3 ACTA2 ADO AQP1 CCL8 CCN1 CCN2 CD163 CDKN1A CHAC1 CLC CLEC2B COL11A1 CXCL11 CXCL14 DMTF1 DNAJB9 DNAJC6 EGR3 EPHA2 F5 FABP4 FASTKD5 FLNB FOSL1
FZD6 H2AC6 IGFBP7 KLHL21 KRT14 KRT17 KRT6B KRT7 LEF1 MCOLN1 MICB MXRA5 NPY1R OPN3 PDIA3 POSTN PRDX2 PRKACB PSTPIP2 RBP4 RRP8 RSL1D1 S100P SCUBE2 SERPINB5
SESN1 SH3YL1 SNAI2 SNHG32 SYNJ2 TAGLN TENT5A THBS1 TNFAIP2 TXNIP VGLL4 ZMAT3

Decreased expression (46):
TCF4, HMGB2, DNAJA1, HSPA8, FABP1, CEBPA, RGS5, CASP7, CDC25B, HAMP, ID3, TUBB4B, NUP85, HMGN3, KLF2, HLA-DQA1, JMJD6, REEP1, PDGFRA, HOXB7, CASC3, SGK1, NSMCE4A, LOC100505650, AURKB,
MGLL, TFRC, POLE2, PALMD, PAPSS2, RHOBTB3, POLG2, H3-3B, CCNB2, LTBP1, PPP2R5A, FCGBP, DBI, CKB, RGS1, WNT5A, ALOX5AP, TUBA1A, NREP, PLPP3, CCNA2
